# CPC007 A549 6H-BRD-K35389996-10.0

Organism: Homo sapiens
Source: Enrichr library LINCS L1000 Chem Pert
Set type: genes differentially expressed after treatment with a drug or compound
Resource: https://clue.io/

Up-regulated or higher (37):
DKK3, NOS3, GFAP, GRIP2, SPAG1, KDM4B, H2BC21, CALY, CD6, CPSF7, PSMF1, BTF3P11, MNAT1, ARPP19, KRT8P12, SSBP2, LDHC, EPN2, CETN3, DECR1, PTPRC, CGREF1, ATXN7L1, KAZN, ATG3,
ARID3B, HEY1, HDAC6, BLVRB, EDEM1, ASAP2, PDGFRL, BARD1, CACNB1, FOXG1, CA4, ADRA1A

Down-regulated or lower (49):
ADAMTS2, AGER, AMDHD2, ASIC2, ATXN1, BCL6, BRWD1, BTNL2, CAPNS1, CASP6, CCDC91, CDK10, CDK17, CEP57, CHD5, CMPK1, CNOT3, CNOT8, CPNE3, CTDP1, DDX47, DKC1, ECEL1, H2BC5, HUS1,
IER3IP1, IFI44L, IGFBP3, JPT2, LDAH, LHCGR, MMP2, NOS2, NR4A2, PLXND1, PPIL2, PRAF2, PTK2B, PTMA, RNMT, SLC38A7, TGFB2, TGM2, TMEM267, XBP1, ZNF821, ZNF83, ZNF862, ZNF91
